# CPC014 MCF7 6H-s1053-10.0

Organism: Homo sapiens
Source: Enrichr library LINCS L1000 Chem Pert
Set type: genes differentially expressed after treatment with a drug or compound
Resource: https://clue.io/

Up-regulated or higher (56):
- CD164 (CD164 molecule)
- ALDH4A1 (aldehyde dehydrogenase 4 family member A1)
- COPS8 (COP9 signalosome subunit 8)
- PLS1 (plastin 1)
- ATP5PD (ATP synthase peripheral stalk subunit d)
- GLRX (glutaredoxin)
- EPM2A (EPM2A glucan phosphatase, laforin)
- MPP3 (MAGUK p55 scaffold protein 3)
- ADK (adenosine kinase)
- ATP6V0A1 (ATPase H+ transporting V0 subunit a1)
- TM4SF1 (transmembrane 4 L six family member 1)
- CAPN1 (calpain 1)
- ACTL7A (actin like 7A)
- DICER1 (dicer 1, ribonuclease III)
- C2orf72 (chromosome 2 open reading frame 72)
- ENSA (endosulfine alpha)
- CGREF1 (cell growth regulator with EF-hand domain 1)
- KRT10 (keratin 10)
- PGM1 (phosphoglucomutase 1)
- TMED10 (transmembrane p24 trafficking protein 10)
- SPAG7 (sperm associated antigen 7)
- AURKA (aurora kinase A)
- ERGIC3 (ERGIC and golgi 3)
- ANK2 (ankyrin 2)
- CCL5 (C-C motif chemokine ligand 5)
- PSMB10 (proteasome 20S subunit beta 10)
- SNHG20 (small nucleolar RNA host gene 20)
- CLN3 (CLN3 lysosomal/endosomal transmembrane protein, battenin)
- CCDC144A (coiled-coil domain containing 144A)
- CDKN2D (cyclin dependent kinase inhibitor 2D)
- NR3C1 (nuclear receptor subfamily 3 group C member 1)
- RENBP (renin binding protein)
- KCNK5 (potassium two pore domain channel subfamily K member 5)
- AKAP13 (A-kinase anchoring protein 13)
- ADSS2 (adenylosuccinate synthase 2)
- PLGRKT (plasminogen receptor with a C-terminal lysine)
- ABCC6 (ATP binding cassette subfamily C member 6)
- ZXDC (ZXD family zinc finger C)
- AMDHD2 (amidohydrolase domain containing 2)
- DDX31 (DEAD-box helicase 31)
- DCAF11 (DDB1 and CUL4 associated factor 11)
- IFT81 (intraflagellar transport 81)
- CMAS (cytidine monophosphate N-acetylneuraminic acid synthetase)
- EMX1 (empty spiracles homeobox 1)
- IMPG1 (interphotoreceptor matrix proteoglycan 1)
- CAPN10 (calpain 10)
- COPS7B (COP9 signalosome subunit 7B)
- DYNC1LI2 (dynein cytoplasmic 1 light intermediate chain 2)
- DIMT1 (DIM1 rRNA methyltransferase and ribosome maturation factor)
- CARMIL1 (capping protein regulator and myosin 1 linker 1)
- ARTN (artemin)
- CTTN (cortactin)
- KAT8 (lysine acetyltransferase 8)
- CARD10 (caspase recruitment domain family member 10)
- DR1 (down-regulator of transcription 1)
- ATAD2 (ATPase family AAA domain containing 2)

Down-regulated or lower (25):
- ABHD4 (abhydrolase domain containing 4, N-acyl phospholipase B)
- BBS4 (Bardet-Biedl syndrome 4)
- CCNA1 (cyclin A1)
- CREBL2 (cAMP responsive element binding protein like 2)
- CSPP1 (centrosome and spindle pole associated protein 1)
- EED (embryonic ectoderm development)
- FTCD (formimidoyltransferase cyclodeaminase)
- GRB10 (growth factor receptor bound protein 10)
- H3C12 (H3 clustered histone 12)
- HERC6 (HECT and RLD domain containing E3 ubiquitin protein ligase family member 6)
- HNRNPL (heterogeneous nuclear ribonucleoprotein L)
- ICOS (inducible T cell costimulator)
- KLHL21 (kelch like family member 21)
- NOSIP (nitric oxide synthase interacting protein)
- NUSAP1 (nucleolar and spindle associated protein 1)
- PCM1 (pericentriolar material 1)
- PLOD2 (procollagen-lysine,2-oxoglutarate 5-dioxygenase 2)
- POLR1HASP (POLR1H antisense, pseudogene)
- SESN1 (sestrin 1)
- ZNF839 (zinc finger protein 839)
- ZNF84 (zinc finger protein 84)
- ZNF93 (zinc finger protein 93)
- ZNRF4 (zinc and ring finger 4)
- ZZEF1 (zinc finger ZZ-type and EF-hand domain containing 1)
- ZZZ3 (zinc finger ZZ-type containing 3)
